C19Orf66 Broadly Escapes Viral-Induced GSE128866 2
Homo sapiens, Enrichr library RNAseq Automatic GEO Signatures Human

Study: GSE128866
Set type: genes differentially expressed between conditions of a GEO RNA-seq study

Up-regulated or higher (250):
GRAMD4P3 RP11-216M21.1 REC8 NR1I3 GJA9 RP11-12A20.4 KCTD19 MTND1P8 ABCA6 SLC24A4 CCDC158 FAM111B CUBN PCDHA4 MORN3 MPZL2 CFI SVOP CHADL KLHL3 TTYH1 ACRBP TMEM212 SLC43A3 STKLD1
GNRHR RP11-995C19.2 CFAP70 FAM20A PKD1L3 GARIN1B NPHP3-ACAD11 ANKRD24 ZRSR2P1 TNIP3 CYSLTR1 CCDC169 BCRP3 RP11-667M19.9 WFDC1 MGAM RGS3 SPTLC3 TG RP5-1099D15.1 RP11-234A1.1 CCDC144A DNAH6 ABI3BP RP5-994D16.11
RP11-47I22.4 STRCP1 CFAP54 KCNMB1 NAV3 ZNF132 C3orf49 CYP2C9 MAJIN OCIAD2 OR4F3 FSIP2 TCHH MSANTD1 CTRC ELAVL3 HEATR9 HSD3BP5 SLIRP-OT1 EPS15P1 RP11-365D9.1 COL28A1 VN1R1 UGT1A1 ACTA1
TRIM73 LRRK1 SPDYE16 FANCD2OS H4C15 SLC25A20P1 HEMK1 FBXO15 RP11-389C8.1 MTCO1P1 RSL24D1P3 MYH7B ZNF8-ERVK3-1 ADAMTSL3 HTN1 EPB41L4A MOBP KCNIP2 CEACAM1 FBXW11P1 LL22NC03-80A10.11 RP11-536C10.3 CCDC150P1 ECM2 PMS2P6
ZNF852 GPR61 FAM228B MADCAM1 SPATA6L LTBP2 SLC3A1 SULT1B1 NEPNP CD160 SDS AIFM3 RP11-266I3.1 GPR179 FAM194C HHLA1 MYH16 COL24A1 MCTP2 RUNDC3A CDCP1 PEAR1 FAM227A KCNK6 RP11-791G16.2
RP11-9E13.4 HNRNPA1P49 BOLA2P2 CELF6 MAB21L3 ZFP3 RSKR FER1L6 KYNU RP11-347C12.3 RPL9P7 RIPOR3 SPDYE15 PERM1 TMEM215 C4BPB SERPINE3 ELOCP21 OR7D2 CTB-134H23.2 SERPINA10 RP11-458D21.5 ARL17A SIGLEC15 NEB
FRK MSH5-SAPCD1 FUT3 SCUBE2 RP11-385D13.1 CORO7-PAM16 POLN TMEM45B AC026248.1 HACD4 EFHC1 CYP1A2 GALR1 ZNF141 PATE4 ZNF573 SLC22A1 ATP1B4 RP11-432B6.3 DNAH17 CFL1P1 RP11-455G16.1 DGKI MSH5 RP1-76C18.1
RNF213 RNF180 HTN3 ADA2 MS4A10 ASGR1 ADHFE1 PINLYP MPIG6B GADL1 ATP8B5P MYOZ2 NOPCHAP1 AP002962.1 RPS4XP5 SLC22A20P RP11-2C24.5 MTRNR2L1 CTD-2547L16.3 RP11-466H18.1 C20orf204 POU5F2 KIAA1328 AC004076.7 DRC11L
PPFIA4 MIPOL1 CH17-8C20.4 ANKRD30BL RP11-286N22.8 RP11-368J21.3 COL5A2 TRAPPC3L BMS1P22 PDZD9 NRG4 XAF1 MTRNR2L6 IL13RA2 MKRN2OS PTK2B XXBAC-BPG32J3.22 DNAH12 ACOT11 AC004381.8 PAPPA2 TRPC7 TNR RP11-798G7.4 ZNF542P
MTND4P20 ZNF788P SEC31B RP11-29H23.5 CTB-33G10.1 NPY6RP FBXW10B ZNF483 KLK10 TRIO PAGE2B SMIM31 C15orf62 SLC35F4 GJB3 H2AC17 MTRNR2L4 H2AC15 MTRNR2L11 RP11-749H20.3 FAM186A DNAJC15 B3GAT1 TOGARAM2 SLC9C1

Down-regulated or lower (250):
PAGR1, RPL35, RPS26, FADD, NDUFB11, RPL32, ARL6IP1, RPL3, PDRG1, JTB, AC004057.1, GPX1, PPP1CA, EEF1B2, MRPL51, CAPZB, COX14, PGBD3, H1-10, DNAJB1, HMGB3, GIPC1, RP11-49K24.6, ATP6V0C, LRRC75A,
RPA2, AATF, RPL3P4, RFK, SNRPC, RPS4X, TPT1, RIOK2, TPMT, TMA16, TOMM22, NDUFA12, METTL9, RPL37A, BRMS1, AC012314.3, EFHD1, AASDHPPT, PPP1R14B, HSPA8, SAP18, TERF2IP, SNRPB2, EEF1A1, RPL24,
RPL5, UQCRFS1, RPS10, ARF1, RSL1D1, TXNDC12, SEC62, CISD2, TRAM1, COPRS, RPL36AL, SLC25A6, TSG101, ELOB, ACTB, RPL19, SLC16A1, HNRNPAB, OSTC, CDC42EP1, ECHS1, STMN1, RP11-475C16.1, SMARCB1, TUBA1B,
SRP14, UQCRH, RPS24, NDUFC2, PDCL3, RPL13A, GPX4, PPIB, TOMM6, PRDX1, PREB, DIABLO, SNW1, AIP, RPL36A-HNRNPH2, AC012314.6, RP11-162P23.2, RNF11, RPS21, AC012314.4, CTD-3138B18.4, UBE2S, RPS15, CENPW, RP4-756H11.5,
RPL17, RPS14, RPSA, RPL18A, HRAS, RAB4A, PSMC1P1, MIF, EIF3L, RPS23, CHLSN, RPL38, AC104534.3, UBB, GMNN, EIF4EP2, AC012314.5, RPL13, SDF2L1, AIMP2, CTD-2192J16.17, NDUFB7, RPS20, SIX2, EIF5A,
CBX1, GNPDA1, TTC1, MRPL9, NDUFB10, PYURF, COA6, ATP6V1F, DTNBP1, CYCS, SLC25A33, RPS2, GPX3, BCAP31, AC012314.1, RP11-305M3.2, RPL36A, SLBP, GRPEL1, AC005943.2, SCOC, MUL1, REXO4, GADD45A, SRRD,
CD320, AP2S1, HDDC2, EEF1G, PHB1, HMGB1P5, ACTG1, DYNLL1, MACROH2A2, FBL, ATP5MK, COPE, POLR2I, NME4, RP11-15J10.1, BRIX1, RP11-512M8.5, IMP3, YWHAH, ENO1, ZNF777, RPS2P5, UCHL3, SNX3, KRT10,
PRMT2IP, DRAP1, ECI1, RP11-529K1.3, LSM1, RAB1A, MRPL15, HSP90AB1, TMED2, UBE2L3, ARPIN-AP3S2, RIOK1, RPS11, RP11-371A22.1, PDIA3, CPTP, SUMO1, RRAGC, MRPS24, TRIB3, NXT1, RPL36, RPLP2, RPL34, AC012314.2,
MLST8, CTCF, RPL23A, TMED9, NPM1, PIM3, SSNA1, APRT, RPL6, RPS3, COX7C, ALDH1B1, BSG, CTB-63M22.1, LSM3, MYL12A, MAP1LC3B, PTMA, PSMB5, ERG28, HSPA5, H3P6, NAXE, HSP90AA1, CMC4,
NDUFB3, HERPUD1, SRXN1, PRDX4, H3-3A, RP11-673C5.1, RBM34, MRPS34, LMAN2, IKBIP, RPL4, RP11-343C2.11, EI24, JUND, MRPL23, KRT18, MSRB1, UBL4A, RP11-1415C14.3, XBP1, CDC123, TOMM7, YWHAB, YBX1, NDUFB2
